Gene list: Genes Up-Regulated In ESdM Microglia Vs Primary Microglia PMID23832717
Species: Homo sapiens
Database: Enrichr library HDSigDB Human 2021
Study: PMID:23832717
Set type: gene signatures collected for Huntington's disease research
Resource: https://www.hdinhd.org/

Genes (37):
- AICDA (activation induced cytidine deaminase)
- APOE (apolipoprotein E)
- ARHGEF2 (Rho/Rac guanine nucleotide exchange factor 2)
- BCL6 (BCL6 transcription repressor)
- CLK1 (CDC like kinase 1)
- CPE (carboxypeptidase E)
- CSF1R (colony stimulating factor 1 receptor)
- CYP51A1 (cytochrome P450 family 51 subfamily A member 1)
- DNAJC6 (DnaJ heat shock protein family (Hsp40) member C6)
- DUSP1 (dual specificity phosphatase 1)
- FDPS (farnesyl diphosphate synthase)
- FOS (Fos proto-oncogene, AP-1 transcription factor subunit)
- HNRNPDL (heterogeneous nuclear ribonucleoprotein D like)
- HP (haptoglobin)
- HPR (haptoglobin-related protein)
- IGF1 (insulin like growth factor 1)
- KCNK6 (potassium two pore domain channel subfamily K member 6)
- LIPA (lipase A, lysosomal acid type)
- MT-ND4L (mitochondrially encoded NADH 4L dehydrogenase)
- MT-ND5 (mitochondrially encoded NADH dehydrogenase 5)
- MYADML2 (myeloid associated differentiation marker like 2)
- NEAT1 (nuclear paraspeckle assembly transcript 1)
- SLC11A1 (solute carrier family 11 member 1)
- SLC38A2 (solute carrier family 38 member 2)
- SRPK3 (SRSF protein kinase 3)
- TF (transferrin)
- TFRC (transferrin receptor)
- TMEM273 (transmembrane protein 273)
- TMEM51 (transmembrane protein 51)
- TNFSF12 (TNF superfamily member 12)
- TNFSF12-TNFSF13 (TNFSF12-TNFSF13 readthrough)
- TPCN1 (two pore segment channel 1)
- UGT1A10 (UDP glucuronosyltransferase family 1 member A10)
- UGT1A7 (UDP glucuronosyltransferase family 1 member A7)
- UGT1A8 (UDP glucuronosyltransferase family 1 member A8)
- UGT1A9 (UDP glucuronosyltransferase family 1 member A9)
- YIPF7 (Yip1 domain family member 7)
